Organism: Homo sapiens
Source: Harmonizome dataset LINCS L1000 CMAP Signatures of Differentially Expressed Genes for Small Molecules
Set type: small molecule perturbation
Association: gene-small molecule associations by differential expression of gene following small molecule perturbation
Measurement: gene expression by L1000 assay

Increased expression (156):
SLC16A1, H1-2, PEG10, MUC16, 1060P11.3, SAT1, RNASE1, PSMB8, FAM107A, NUP210, ALDH3A2, CYB5R1, L1CAM, STC2, JAM2, VCAM1, SLC2A10, IFI27, CDKN1A, RSL1D1, S100A7, PON2, CD52, SPARCL1, GJA1,
BIRC3, TSPAN1, SLC12A7, PAK6, RNASET2, KLF10, PHF20, CHST15, BLVRB, PIK3C2B, CA12, DPT, NQO1, H2BC12, RTL8C, KLF4, SPON1, PLPP3, ABCG2, C2CD2, DNAJB6, MXRA5, PDZK1IP1, KRT8, AGR2,
ST6GALNAC2, WWC1, HSPB8, HLA-C, EFNA1, TM9SF4, PDXK, PRKACB, AKR1B10, CD300A, IFITM1, SFN, PRSS8, AKR1C1, GUCY1A1, EPM2AIP1, ZNF91, TSC22D3, PLXNB2, DDR1, TM4SF1, H2BC5, SEL1L3, AKR1C2, HADHA,
LGALS3BP, SCUBE2, SPINT1, TFAP2A, EEF1A2, CFB, HSPA6, ABCC3, OLFML2A, DSP, H3C10, SNN, MSX2, C1R, SLPI, TRIM16, ITFG1, NRCAM, GDF15, CLEC3B, ASS1, MMP7, TMEM45A, TNFAIP2, ZNF423,
SGCE, ANKRD10, SLC2A1, FOLR1, TPD52L1, GSN, ACKR3, TPP1, EMC3, H2AC6, F13A1, C3, FAM30A, MMD, DDX41, COLEC12, BCL6, SLC16A3, PI3, RASSF2, ESR2, DACH1, HMOX1, TSKU, GPM6B,
IL32, H2BC12L, CLU, TPGS2, EPHX1, ARL4C, GPC1, ALDH3B2, MFAP5, P4HTM, ANXA9, NUPR1, SPINK2, ETFB, AKR1C3, NACC2, ZKSCAN1, IFNGR1, SLC46A3, P4HA2, CYB561, FBLN1, SELENOP, AHNAK2, LAMB2,
TLE1, CPT1A, ATP2B1, PPL, NFKBIA, OLFM1

Decreased expression (143):
MKI67 AURKB CENPF HPRT1 HMGB2 IGFBP7 GTSE1 HMGB1 SRSF3 IDI1 DLC1 NDC80 EGR1 BCLAF1 IL7R CENPU SMS HOXC6 TPX2 CKAP4 PTTG1 CKS2 BIRC5 DEPDC1 DOCK4
MAD2L1 HNRNPA3 TTK BUB1 SMAGP FGF13 NPY MARCKSL1 APOBEC3B SMYD2 H4C3 SPC25 TMEM50A UBE2C ARHGDIB HNRNPA0 SPARC ANP32E CENPN KIF14 UBE2S H2AX STMN1 TCN1 IL1B
CLC AMIGO2 LBR FOXM1 GTPBP8 ANPEP EIF5A MMP9 CCN1 KIF4A NEK2 GYG1 SMC4 GSTO1 KIF20A PLK1 HJURP ASPM CDK1 BUB3 EIF1AX PAIP1 CALR CSE1L CENPA
SEPHS1 OSBPL8 TWF1 SLIT2 CENPE LANCL2 CPNE3 LAMP5 MICALL1 SERPINE1 CEP55 NEK7 CDKN3 CCNB2 PBK NCAPG G3BP1 WNT5A IL13RA2 CCNF PIMREG MS4A3 SGK1 SNRPG HNRNPD
NTS CDCA3 ESPL1 CTNNAL1 TOP2A AURKA RACGAP1 ITGA6 ATP2C1 CDC20 CDCA8 SLC37A4 IGHM TACC3 CCNA2 GZMK C4BPA SNRPB SKP1 CIT HMMR UAP1 TMPO MCM5 NBN
TUSC3 DDAH1 ADI1 ENPP2 CYP4F3 ATF1 KIF23 ACSL3 PRC1 RGS2 PRPS2 CXCL9 POLE2 NUSAP1 ITM2A DLGAP5 ATF5 SYNCRIP

Gene list: BRD-K72414522_AZD-5438_MCF10A_24_h_3.33_um
